Organism: Mus musculus
Source: Enrichr library RummaGEO DrugPerturbations 2025
Set type: genes differentially expressed after treatment with a drug or compound
Resource: https://rummageo.com/

Up-regulated or higher (227):
Abca7, Acot11, Adam23, Adgrl2, Adra2a, Akap6, Aldh6a1, Hap1, B3galt5, Bcl2l14, Bmp1, Cabp7, Cacna2d3, Cadm2, Caps2, Cc2d2a, Ccdc107, Ccdc33, Cd300lf, Cdh12, Cdh23, Cdh4, Cdh8, Cdhr1, Cdk5r1,
Cdx4, Cerk, Cers6, Chgb, Chi3l1, Chic1, Chl1, Chrm3, Clstn2, Clu, Cnn3, Cntn1, Cntnap2, CNTNAP5, Col19a1, Col6a6, Cpne5, Crybg3, Ctxnd1, Cyfip2, Cyp4x1, Dclk1, Dennd4c, Deup1, Dgkh,
Dipk2a, Dnai2, Dusp23, Eepd1, Efemp1, Emp2, Erc2, Erich6, Ero1b, F13a1, Fam234a, Fbxl2, Fer1l6, Ffar1, Fgl2, G6pc2, Gabbr2, Gad2, Gap43, Gatm, Gcnt1, Ghrl, Gjd2, Gpm6a, Gpr158,
Gpr161, Grm1, Grm8, Gucy1b1, H3c13, Haus4, Hdx, Hepacam2, Hprt1, Hs3st5, Hspb6, Iapp, Ier5, Igsf1, Igsf5, Il13ra2, Ing2, Inpp4b, INS, Iqgap2, Itga6, Itgb8, Itih1, Kcnab2, Kcnc2,
Kcnip1, Kcnip4, Kcnmb1, Kctd8, Klb, Klf5, Klhl14, Klhl32, Lancl3, Lgals12, Lgalsl, Lhb, Lmo3, Lonrf3, Lpgat1, Lrrc1, Lrrn2, Lrtm1, Lsamp, Lypd6, Mageb16, Magee2, Map2, Gck, Matn2,
Mc4r, Mctp2, Mlxipl, Mnx1, Mroh7, Muc4, Myo3a, Nav3, Nckap5, Neto1, Nin, Nrk, Nrsn1, Ntng1, Ntrk2, Olfm3, Opcml, Oxr1, Papss2, pc, Pcdh15, Pcdha12, Pde1b, Pde5a, Pdhx,
Pgr, Pid1, Pik3r1, Pld5, Plppr1, Ppm1e, Ppp1r1a, Prpf4b, Prps1, Prr16, Prune2, Ptn, Ptprm, Ptprt, Rasgrf2, Rgs11, Rnf150, Rnf182, Ror1, Rps6ka3, Rtbdn, Rtn4, Ryr3, Samd5, Scel,
Scg2, Scn9a, Scpppq1, Sdk2, Sez6l, Sgcz, Shank2, Shroom4, Slc12a2, Slc22a23, Slc22a4, Slc22a6, Slc24a2, Slc35f4, Slc39a8, Slc4a10, Slc4a7, Slc5a1, Slitrk6, Snca, Snx4, Soat1, St8sia2, Stxbp6, Sucnr1,
Svil, Tagln3, Tcf21, Th, Tln2, Tmc3, Tmem132b, Tmem154, Tmod1, Tmprss7, Tnfrsf21, Trpc4, Ttyh2, Ube3c, Unc13c, Unc5c, Upf3b, Ush2a, Vcan, Vldlr, Vsnl1, Wfikkn2, Wls, Wsb1, Xk,
Zfhx4, Zmat4

Down-regulated or lower (108):
Ctif, Fgf1, Sik1, Cblc, Btrc, Dennd11, Enpp1, Nt5dc2, Lama5, Cfi, Itih2, Cdc42ep3, Rad21, Rab5c, Atoh8, Pwwp2a, Stac2, Grb7, Lamb1, Slc7a2, Csrnp1, Cited1, C8b, Kctd12, Sorcs2,
ZNF395, Irx1, ZNF362, Zfp784, Pik3ap1, Upk3a, Pou3f4, Arhgef3, Mafb, Apod, Rab38, Heyl, Pla2g1b, Prr7, Npc1l1, Fgfr1, Sox13, Glud1, Gnao1, Eppk1, Lifr, Grb10, Fntb, Hcar1, Gpr160,
Ralgapa2, Prkaa2, Kirrel2, Itpr3, Fxyd6, Rgma, Lrp1, Cd40lg, Rhbdl3, Pgm5, Thbs1, Tcp11, Umodl1, Sel1l3, Camk2b, Cryba2, Tgfb2, Relt, Prex1, Zfp703, Avpr1b, Gcg, Rab3il1, Slc38a5, Egflam,
Gpc6, Kcnb2, Ttr, Epb41l2, Ttyh1, Klhl13, Osbpl5, Myo18a, Trim35, Stard10, Fam20a, Rragb, Bach2, Alpl, Ttc1, Epas1, Nbeal2, Fmnl2, Socs3, Cbs, Dnah11, Pgf, Diaph1, Gfra3, Edn3,
Stab2, Arvcf, Castor2, Il6ra, Notch1, Igfals, Serpind1, Sorcs1

Set: GSE109285 5 V 4 GLUCAGON MOUSE
Study: GSE109285
